Organism: Homo sapiens
Source: Enrichr library LINCS L1000 Chem Pert
Set type: genes differentially expressed after treatment with a drug or compound
Resource: https://clue.io/

Up-regulated or higher (102):
- ADAM10 (ADAM metallopeptidase domain 10)
- AGR2 (anterior gradient 2, protein disulphide isomerase family member)
- AMOTL2 (angiomotin like 2)
- ATP9A (ATPase phospholipid transporting 9A)
- BASP1 (brain abundant membrane attached signal protein 1)
- BEX3 (brain expressed X-linked 3)
- CCDC85B (coiled-coil domain containing 85B)
- CCN1 (cellular communication network factor 1)
- CCN2 (cellular communication network factor 2)
- CCPG1 (cell cycle progression 1)
- CD55 (CD55 molecule (Cromer blood group))
- CDK19 (cyclin dependent kinase 19)
- CDKN1C (cyclin dependent kinase inhibitor 1C)
- CEACAM6 (CEA cell adhesion molecule 6)
- CEMIP (cell migration inducing hyaluronidase 1)
- CIRBP (cold inducible RNA binding protein)
- CLCN3 (Cl-/H+ antiporter 3)
- CREBL2 (cAMP responsive element binding protein like 2)
- CREG1 (cellular repressor of E1A stimulated genes 1)
- CRISP3 (cysteine rich secretory protein 3)
- DACH1 (dachshund family transcription factor 1)
- DHRS3 (dehydrogenase/reductase 3)
- DKK3 (dickkopf Wnt signaling pathway inhibitor 3)
- DNAJC6 (DnaJ heat shock protein family (Hsp40) member C6)
- DST (dystonin)
- DUSP4 (dual specificity phosphatase 4)
- EFNB2 (ephrin B2)
- EMP1 (epithelial membrane protein 1)
- ERBB2 (erb-b2 receptor tyrosine kinase 2)
- FUCA1 (alpha-L-fucosidase 1)
- FZD5 (frizzled class receptor 5)
- GALC (galactosylceramidase)
- GAS6 (growth arrest specific 6)
- GATA6 (GATA binding protein 6)
- GOLGA8A (golgin A8 family member A)
- GPX1 (glutathione peroxidase 1)
- GRN (granulin precursor)
- GSN (gelsolin)
- H2AC6 (H2A clustered histone 6)
- HOOK2 (hook microtubule tethering protein 2)
- HTATIP2 (HIV-1 Tat interactive protein 2)
- ID4 (inhibitor of DNA binding 4)
- IDS (iduronate 2-sulfatase)
- IFI6 (interferon alpha inducible protein 6)
- IGF1R (insulin like growth factor 1 receptor)
- IGFBP3 (insulin like growth factor binding protein 3)
- INHBA (inhibin subunit beta A)
- IRS2 (insulin receptor substrate 2)
- ITGA6 (integrin subunit alpha 6)
- JAG1 (jagged canonical Notch ligand 1)
- KCNMA1 (potassium calcium-activated channel subfamily M alpha 1)
- KCNN4 (potassium calcium-activated channel subfamily N member 4)
- KLF5 (KLF transcription factor 5)
- LAMA3 (laminin subunit alpha 3)
- LCN2 (lipocalin 2)
- LEPR (leptin receptor)
- LGR4 (leucine rich repeat containing G protein-coupled receptor 4)
- LGR5 (leucine rich repeat containing G protein-coupled receptor 5)
- LXN (latexin)
- MAFF (MAF bZIP transcription factor F)
- MAP3K5 (mitogen-activated protein kinase kinase kinase 5)
- MARCKS (myristoylated alanine rich protein kinase C substrate)
- MEIS1 (Meis homeobox 1)
- MET (MET proto-oncogene, receptor tyrosine kinase)
- MKRN1 (makorin ring finger protein 1)
- MXI1 (MAX interactor 1, dimerization protein)
- MYCL (MYCL proto-oncogene, bHLH transcription factor)
- MYO6 (myosin VI)
- NET1 (neuroepithelial cell transforming 1)
- NRCAM (neuronal cell adhesion molecule)
- OLFM4 (olfactomedin 4)
- PABPC4 (poly(A) binding protein cytoplasmic 4)
- PDLIM5 (PDZ and LIM domain 5)
- PLCB4 (phospholipase C beta 4)
- PRSS23 (serine protease 23)
- PTCH1 (patched 1)
- RAPGEF2 (Rap guanine nucleotide exchange factor 2)
- RCN1 (reticulocalbin 1)
- S100P (S100 calcium binding protein P)
- SCG2 (secretogranin II)
- SEMA3C (semaphorin 3C)
- SERINC3 (serine incorporator 3)
- SERPINE1 (serpin family E member 1)
- SNHG32 (small nucleolar RNA host gene 32)
- SPINT2 (serine peptidase inhibitor, Kunitz type 2)
- SQSTM1 (sequestosome 1)
- SRGN (serglycin)
- STOM (stomatin)
- TBX3 (T-box transcription factor 3)
- TEX10 (testis expressed 10)
- TFF1 (trefoil factor 1)
- THBS1 (thrombospondin 1)
- TIMP3 (TIMP metallopeptidase inhibitor 3)
- TLE4 (TLE family member 4, transcriptional corepressor)
- TM7SF2 (transmembrane 7 superfamily member 2)
- TPP1 (tripeptidyl peptidase 1)
- TSPO (translocator protein)
- TUFT1 (tuftelin 1)
- VEGFC (vascular endothelial growth factor C)
- XK (X-linked Kx blood group antigen, Kell and VPS13A binding protein)
- YPEL5 (yippee like 5)
- ZSCAN18 (zinc finger and SCAN domain containing 18)

Down-regulated or lower (84):
ACD ALB ARHGDIA ASPN ATAD2 BIRC5 BNIP3 C4BPA CA12 CALML3 CASP7 CCDC86 CDCA3 CDK1 CENPU CYCS DBF4 DBI DEFB1 DTL EIF5A ENO1 FABP5 FASTKD3 FGA
FGB FGG GAL GGCT GINS1 GINS2 GPI GTF3A HCAR3 HMGB1 IGHM JPT1 KRT23 KRT5 LMNB1 MAD2L1 MCAM MCM6 MICU2 MLLT11 MME MMP7 MRPL57 MYBL1 NES
NOL3 P2RY14 PCLAF PDLIM1 PFN2 PKP1 POLE2 PSMA4 PTPRZ1 RAD51AP1 RFC3 RRM2 S100A2 S100A4 SEPHS1 SERPINA1 SERPINF1 SFN SHC1 SKP2 SLC5A6 SNX10 SNX7 SPC25 SPRR1B
TAGLN2 TF TFDP1 TRIP13 TUBB2A TUBG1 TYMS YWHAE ZMYM2

Gene list: LJP008 PC3 24H-AZ20-10
